# Total Sequencing Akap12 Knockdown GSE147739 1

Organism: Homo sapiens
Source: Enrichr library RNAseq Automatic GEO Signatures Human
Set type: genes differentially expressed between conditions of a GEO RNA-seq study

Up-regulated or higher (250):
ERC1, CIMIP2A, NTMT1, UBR4, ORAI2, FIBP, POM121C, STAG3L5P, C12orf43, ERCC3, BCCIP, FOXQ1, RP4-785G19.2, PTMA, PLCB2, PIK3C2A, SLC50A1, BCL7A, ANKZF1, COL27A1, HERC2P9, EPN1, NOP9, C19orf53, MSN,
NUS1P1, SRCAP, RPS7P11, PRPF4, SH3GLB2, DENND2B, CCDC12, NSDHL, CHST6, PIGF, ABCB9, GOLGA2, P2RY11, RRP12, UBXN1, DKC1, NFATC4, NUDT4B, PRMT2, FLNB, SARS1, POLR1G, PNRC2P1, DYNLL2, RGPD8,
B3GNT4, HYOU1, POLR2J3, SMARCA4, HIP1, NUDT4P2, HSP90AB2P, WDR83, DBP, GOLGA6L7, CHD3, TVP23C-CDRT4, DHX38, MGMT, UBE3C, RBM8A, EIF1AXP1, DBNL, CLASRP, DDX19A, SKI, DOCK1, OGFR, KDM2A, H2AC13,
DDI2, GTF2F1, RASA3, MYO18A, RRP1, WDR45B, RP11-727A23.1, CTC-454I21.3, KDM3A, CEP250, FAM32A, ABLIM1, TYW1B, ZKSCAN5, BHLHE22, TOLLIP, ST13P15, RP11-603J24.9, EDAR, BCL9L, ABCF1, TIMM13, RNASEK-C17orf49, MYH3, CAVIN1,
VPS41, SQSTM1, ATP1A1, PSAP, RHBG, UIMC1, STAG3L2, GSR, RUNDC1, PCDHAC1, UBE2Z, KAT6A, RP11-181C21.4, SLC25A11, NRP2, TRAPPC2L, CTB-50L17.10, SMG1, BRICD5, EIF4HP1, HOXB8, DISP2, RUVBL1, MTRNR2L4, CHID1,
PSMC3, INO80E, ILF3, RFX1, SLC35E4, NONO, TTC17, ZNFX1, BMP4, GATAD2A, NPM2, GOLGA2P10, PTPRA, POLA1, SMG7, PTMS, FOXH1, SEL1L3, DDA1, RPL23AP42, DAP, CDK19, GALNT6, SULT1A3, PDLIM4,
HEATR6, QTGAL, WDR13, MCM5, RNF187, ACIN1, ZNF442, NOM1, TNFRSF10A, CPLX2, NF2, EXOC3, CALR, WDR4, HMGXB3, MRPS18B, GNAL, GCC1, POM121, HNRNPM, CDV3, SRRT, ZNF609, STOML1, PSMC1,
CSNK1E, B4GALT5, SSH1, SRGAP2B, RPS27L, MAP3K13, DYNLRB1, GNA11, TGFB1, NUP214, MTRNR2L8, TEN1-CDK3, FIS1, RND1, AC138969.4, INCENP, DUXAP9, METAP2, MBD3, RBM42, CHCHD3P3, DFFA, HBEGF, HNRNPUL2, XXYLT1,
BICDL1, NCAPD2, SCAMP4, VPS51, HERC2P7, LIG1, TRIM52, FTSJ3, ZMIZ2, PHF5A, HERC3, LRRC37A16P, RBM10, PCYOX1, MFHAS1, ARHGEF40, PKIG, AGAP6, TERT, ZNF169, SYNJ2BP-COX16, ATP5MJ, FMNL3, ARFRP1, KCNC4,
GRK4, H2BC4, IFT56, AL109923.1, CNOT3, MICAL2, ADAP2, ADGRD2, ISY1-RAB43, MPRIPP1, DGKD, PALD1, PRDM1, RBM5, DYNC1H1, CTRL, JDP2, ALDH1A3, AP000275.65, BCAS4, VPS37B, SUGP1, NDRG1, CDK16, RTF2

Down-regulated or lower (250):
SP5, NDUFB5, EMC7, VAPA, PHYKPL, STAMBP, HTATIP2, RPL18, MRPL36, FABP5P7, HEXB, KCNJ2, IGKC, POLR1H, MTX2, NDUFA8, SEC11A, SLC2A1, ATP5MK, RPL29, KDELR2, ALYREF, LSM5, PNPLA4, POP7,
RPIA, TMEM248, SACK1D, IGLC2, COX6A1, RPL17-C18orf32, STARD7, ZFP36L2, LMNA, PSMD11, RPS7, SRP9, RPS12, MRPS23, BID, GNG10, SNRPG, TOMM34, SEC61B, NDUFA1, COL9A3, COA1, NUDT4, DEPDC1, PRDX1,
IFT25, SYCP3, RTCB, SRSF7, COMMD6, H2AZ1, MZT1, MRFAP1, RRM2, PGAM1, C11orf98, TRIM59, RPE, CCZ1, RAB7A, QPCT, MICOS10, SELENOT, SRI, TUBA1B, EXOSC8, SNRPF, ARF4, RPL27, VDAC2,
RPS16, COX20P1, IRF2BPL, CIDEB, MAP2K1, COX7B, KHDRBS1, HMGA1, MT-ND3, UBL5, SPINT2, ODC1, SRSF1, CDKN2A, CRLS1, CKS2, TGM2, EID2, PPP1CA, LCMT2, LYPLA1, RPL35, TOMM5, HINT1, DUT,
RPS13, SLC7A1, ATRAID, CNIH4, COX7A2L, SLC1A5, RPS29, RSL24D1, ORMDL1, CERS6, ADNP2, AP3S1, SLC35B1, CD9, RWDD4, RPL36A-HNRNPH2, MRPS6, RPS2, RPL39, POLR2K, RPS11, NDUFB6, CTNNB1, CDKN3, RWDD1,
KLF2, FSCN3, PCBP1, PCCB, NDUFB3, DNAJC19, EED, PAIP1, CAPN12, ATP5PF, RPS17, CNPY2, CCT7, GET1, S100A6, RGP1, RAP1A, MRPL37, MAP3K7, PDCD5, KLLN, TNFRSF12A, NUS1, UBE2B, LARP4B,
MAD2L1, ATP5MC2, CDK2AP1, PPP1CB, GPD2, MT-ATP6, ACTG1, FOSL1, SEC61G, FH, FAM120A, VMA21, EIF3M, PPIF, MANF, AIDA, HNRNPA3, PSMA5, SEPHS1, TXN, SAAL1, TMEM230, TMEM123, MAFG, RACK1,
SF3B6, TBC1D15, MED10, TXNDC9, TMEM70, LPAR4, ATP6V1C2, RPLP0, OCIAD1, EEF1E1, ATP5PB, CHMP5, TM7SF3, TAF1D, MIX23, MRPL3, SNX12, RAB1A, NME2, PPP1R14B, NDUFB1, ZNF706, SNRPD2, GLOD4, COX6C,
SPTSSA, ZDHHC2, CYSTM1, ANP32A, IRS2, MGST3, FEN1, SDF2, SIVA1, PRIM1, ETFA, RPS18, AURKAIP1, PCNP, HYPK, SLC25A5, TEX30, PIMREG, CHCHD2, MTHFD2, RPS27, TYMS, EXOSC3, PYURF, LAPTM4A,
MKKS, COX17, MRPL47, NDUFS3, TSFM, HES1, SELENOF, DEXI, GLO1, NGDN, PSMC2, HNRNPU, HIKESHI, PSMB4, PCMT1, PEBP1, RBP1, RFT1, MT2A, RPL36AL, SLC25A3, FGF23, PRMT5, TUBB2A, RPAIN

Study: GSE147739
